C1QTNF4
Homo sapiens, CM4AI KOLF21J CRISPRi Gene Perturbation Atlas, Harmonizome

Up-regulated genes (276):
ABCA9 ACAN ACAT1 ACKR3 ADAM10 ADAM20 ADAMTSL2 ADCY3 ADGRV1 ADRB3 AK1 ALOX15 ALX3 ANKRD2 AREG ARHGEF15 ASB10 ASCL2 ASIC1 ASIC3 B4GALNT1 BCL2L15 BHMT2 BIRC7 BMP7
BOLA2B BTN1A1 C11orf91 C17orf114 C1QL3 C1QTNF1 C20orf96 C3orf80 C4orf50 CACNA1B CARD18 CCDC102B CCDC177 CCDC27 CCDC62 CCDC81 CCNA1 CCR6 CD180 CD22 CD48 CD68 CDK5R2 CEACAM8 CEBPA
CENPC CERKL CFAP61 CIMIP2B CLCNKB CLDN16 CLIC5 CLRN2 COL17A1 COXFA4L2 CRH CRYBA1 CRYGB CSAG3 CSTL1 CTAGE4 CTRL CTSO CXCR4 CXorf58 CYP26B1 CYP2U1 DCAF4L1 DHRS2 DLGAP5
DNAI2 DNAJC12 DOK2 DRC7 DRD2 DYNAP EFHC1 EMP1 EPHA3 EPN3 ERFE ERVW-1 EVPLL FAM3D FAM9B FCRLB FGF16 FGF19 FGF23 FGF6 FLRT3 FRK FRMD6 FYB2 FZD1
G6PC1 GABRA2 GAD1 GALNT3 GALNTL5 GCSAM GDNF GIMAP8 GK3 GLIPR1 GLT6D1 GOLGA6C GPRIN1 GREB1L GRHL3 GRIN1 H1-6 HAPLN2 HCLS1 HPGD HSPA1L HTD2 IL16 IL17B IMPG1
INTS5 IRF5 IRX5 ITGB7 ITIH6 KARS1 KCND3 KCNE1 KCNJ10 KGD4 KIAA0586 KIF18A KLHL6 LBR LIPJ LOC107986837 LOC124905976 LOXHD1 LRIT3 LRP6 LRRC75A LSMEM2 LTF LY6G6C MAGEA4
MAGOH MC1R METTL23 MGAT4D MIEN1 MINDY4 MLEC MPP4 MPZL1 MR1 MSMP MXRA5 NAGK NDRG1 NEIL1 NFAM1 NIPAL1 NOX1 NR0B1 OPA3 OR2A1 OR4D9 OR51M1 OR52A5 OSGIN1
OVGP1 P2RX7 PABPC1L2A PCDHA1 PCDHGA1 PFKFB1 PFN4 PGA3 PHF24 PITX3 PLIN4 PPP1R3B PRDM5 PRICKLE4 PROC PRODH2 PRPF19 PTGDR PTH1R PTPRQ RAD9B RASGRP3 RBM25 RBM33 RFC5
RGS21 RGS3 RIC8B RNASE2 RNF128 RNF17 RS1 RSPH3 RUNDC3B RUNX1T1 S100A1 SAMD15 SASH3 SEMA4G SERF1B SH2D3A SHFL SIAH3 SIDT1 SIGLEC7 SIGLEC9 SIX3 SLA2 SLC22A11 SLC25A51
SLC35E3 SLC39A12 SLC6A11 SMPD1 SP140 SP5 SP6 SPAG8 SPNS2 STAT5B STRADB STX19 SYCP2 SYTL4 TAS2R30 TBC1D26 TBPL2 TBX22 TEX11 TEX29 TFAP2C THEM6 TMA16 TMBIM6 TMEM179
TMEM217 TMEM82 TMPPE TNK2 TOMM20L TOX TPH1 TPRA1 TRPM8 TUFT1 VWA3B VWF WAS WDR24 WNT2B XKRX ZBTB45 ZC3H11D ZMAT5 ZMYND12 ZMYND15 ZNF436 ZNF469 ZNF593OS ZNF835
ZPBP
